Set: Fibrosis Hepatocyte-Specific Foxa2 Knockout GSE97344 1
Species: Mus musculus
Database: Enrichr library RNAseq Automatic GEO Signatures Mouse
Study: GSE97344
Set type: genes differentially expressed between conditions of a GEO RNA-seq study

Up-regulated or higher (250):
Cys1, Mup1, Scd2, Prkd1, Tub, Hspb1, Gm21244, Ncoa4, Tox, Zfp292, Gvin2, Nodal, Ugt3a1, A2m, Arl4a, Clcn4, Gm9830, Ar, Ighv1-81, Commd8, Rdh16, Snx5, Angptl4, Ildr1, Fam177a,
Fabp7, Plin5, Eml6, Nampt, Mup15, Tcim, Gstt3, Bcl9l, Mup6, Mrpl52, Saa3, Tbl1xr1, Cnst, Krt20, Tes, St8sia4, Tent5c, Lamc3, Baiap2, Sall1, 9030619P08Rik, Enpp2, Myh15, Mup11, Tnfaip8l1,
Cyp4a32, Oat, Myo7b, Zbtb7a, Zkscan1, Card10, Map2k6, Rb1, Sptb, Ift38, Myo1e, Aldh3a2, Map2, Fgf1, Map3k6, Sowahc, Pimreg, Ccdc6, Sgk2, St14, Tmem200b, Sun2, Gata6, Agfg2, Pdk4,
Gvin-ps4, Igfbp6, Gvin1, Klf6, Cipc, Shisa9, Tsku, Fzd4, Spata6l, Lamc2, Dusp6, Matcap2, Ubd, Dennd1b, Atp2b1, St3gal5, Tank, Rtn4rl1, Cnbd2, Enpp1, Plxnb3, Lrrn1, Vil1, Adgb, Gm5537,
Defb1, Il1r1, Zfand5, Sult1d1, Lmod2, Slc22a26, Eid1, P2ry10, Fam81a, Wnt2, Ppl, Obp2a, Map3k13, Mup18, Zfp941, Marveld1, Chst3, Stat5a, Gm18186, Sycp3, Miga1, Paqr7, Cxcl2, Ogfrl1, Cyp7b1,
Jph1, Abhd6, Arhgap10, Tesc, Skil, Bcor, Rbbp8, Shc2, Amigo1, Cyp2c23, Lrtm1, 1110059E24Rik, Fbxo40, Scn7a, Ccr2, Gm8893, Ugt2b38, Tgoln1, Cyp2s1, Arhgef3, Mup13, Il18r1, As3mt, Mtmr12, Plekha7,
Pole4, Lpar6, CH25-588N10.2, Ugt3a2, Pcp4l1, Tdo2, Brme1, Cda, Rmnd1, Fcho2, Mbnl2, Mtx3, Tec, Arhgef18, Cyp2b10, Chrdl2, Mup16, Spmip3, Lifr, Hopx, Ahcyl2, Col4a3, Ap1s2, Lrrc58, Lgals1,
P2ry10b, Prox1, Zfp113, Thsd7a, Sema5a, Tppp, Nucks1, Lgalsl, Lims2, Fign, Eif4ebp3, Phf19, Cd24a, Map3k5, Usp2, Lipn, Akap6, Nrip1, Cyp4a12b, Lhpp, Abhd15, Tnfsf13, Fbf1, Nck2, Serpine2,
Fam107b, Tfdp2, Samd1, Fkbp5, Hebp2, Cstb, Acss3, Ablim3, Spink1, Mup17, Gm10600, Syde2, Il23a, Ptp4a1, Gm2a, Dhrs9, Haspin, Tmem229a, RP23-145I16.3, Acnat2, Bcl2l1, Abracl, Sh3kbp1, Ighv2-5, Rtraf,
Pxmp4, Il1rn, Slc36a4, Vldlr, B230307C23Rik, Cyp2c68, Mup19, N4bp2l1, Slc30a3, Serpina3c, Mup10, Cidec, Dcun1d3, Serpina7, Mup12, Chd9, Glrx, Rin2, Plscr2, Rpl36a-ps2, Nr1i2, Cobll1, Rtkn, Gm15568, Mup9

Down-regulated or lower (250):
Ppp1r3g, Stbd1, Cdt1, Tpst1, Cimip3, Hacd1, Cyp2a5, Amigo3, Tm6sf2, Adgrg1, Rogdi, Tceal5, Acp3, Prom1, Tmem184c, Sh3bp4, Snx22, Bcar1, Lrig1, Ccdc24, Elf3, Gm7694, Cyp21a2-ps, Igkv14-111, C4b,
Cd82, Ripor2, Yif1b, Col25a1, Itih1, Bhlhe40, Gria3, Naprt, Arsa, Sigmar1, Stard4, Pls1, Adrb3, Pdk1, F10, Asgr1, Ighv1-82, Aldh4a1, Igkv17-127, Bglap3, Igfals, Gramd2b, Foxa2, Hc, Mtrnr2l7,
Calml4, Ighv6-6, Aspg, Nos1ap, Syvn1, Fdps, Ablim1, Scamp1, Aifm3, Igkv8-30, Insig1, Pemt, Fbxo34, Slc11a2, 1600014C10Rik, Mfge8, Aig1, Entpd8, Rhbdd3, Aacs, Abcg8, Aldoc, Aire, Chac1, Pmvk,
Cacna1b, Adh4, Dedd2, Gstm4, Cdk10, Cpn1, Hmgn1, Mug7-ps, Gnat1, Aldh1b1, Gm20683, Hsd17b6, Etnk2, Cnksr3, Lss, Fras1, Rassf6, Ighv3-1, Uspl1, Gm3052, Qsox1, Cadm4, Adam4, Masp1, Mcm10,
Fdft1, Tmem39a, Pcyt2, Espn, Usp36, Rpia, Nudt7, Cib3, Gm17970, Gcgr, Tmt1b, Cyp3a44, Cldn2, Ebpl, Gm12247, Tmem63b, Fdxr, Pcdhb21, Prrg1, Tlr5, Creb3l2, Igkv2-109, Plaat3, Inhca, Gnptg,
Albfm1, Degs1l, Gm6493, Klhdc7a, Mbl2, Tfr2, Xlr3a, Cldn3, Smoc2, Per3, Mvk, Slc25a23, Tm7sf2, Aox3, Amd1, Nfe2, Apoh, Ethe1, Nup210, F11, Lgr4, Igkv17-121, Mst1, Bckdha, Hgfac,
Vill, Ppib, Apol7a, Dnase1l2, Catsper2, Gm4952, Dsg1c, Ighv5-17, Hhex, Lnx1, Efna3, Agxt, Tmem150a, Camk1d, Acsm1, Slc26a1, Rap1gap, Vgll4, Olig1, RP23-179K7.3, Vkorc1, Fbp1, Mast3, Arf5, Klf10,
Selenbp2, Slc16a2, Scnn1a, Nuggc, Zfp276, Prss8, Suox, Gm14542, Casp3, Gnmt, Fgfrl1, Gask1a, Apol9b, Aldh1a7, Alas2, Trappc6a, Wdr4, Mug3-ps, Mug2, Cyp2a4, Pcsk9, Raet1e, Asgr2, Nlrp6, Plg,
Slc44a1, Atp5po, Dnah1, Mars1, Nabp1, Afp, Srebf1, Msto1, C2, Abcg5, Tmem63a, Tspan4, Bsg, Zfp568, Spata13, Enho, Soat2, Cth, Dnase2b, Adam11, Pkmyt1, Ces3b, Zfp618, Sack1f, Lgals9,
Asns, Tlcd1, Susd4, Ighv9-3, Igkv1-135, Tirap, Entpd2, Ca1, Hapln4, Gas2, Raf1, F7, Paqr9, Slc35h1, Sema4g, Bckdhb, Nr3c2, Pygb, Ccdc117, Efna1, Alg2, Ces1g, Pycr2, Bcl3, Ern1
